Organism: Homo sapiens
Source: Harmonizome dataset Tahoe Therapeutics Tahoe 100M Perturbation Atlas
Set type: drug perturbation
Association: gene-drug perturbation associations by differential expression of gene following drug perturbation
Measurement: gene expression by RNA-seq

Increased expression (100):
MT2A, FTH1, ANGPTL4, PSD3, GPRC5A, RASSF8, KLF6, TMSB4X, HLA-B, MT1X, PLEKHA4, PDE10A, ENO1, MT1E, DST, RAI1, RABGEF1, CD44, ARHGAP5, LOXL2, TSC22D1, PTPN12, SERPINE1, RPS8, IMMP2L,
PYGL, ZDHHC14, KCNMA1, P4HA1, SEMA3A, MACF1, TXNIP, LRRFIP1, NFKBIA, TTC3, SQSTM1, JUN, MINDY2, FMNL2, AGTPBP1, RNF213, RUNX1, TPT1, PTPRF, RPS12, ANKIB1, SDK1, NPAS2, MEF2A, CSMD3,
IFI6, BIRC3, KDM2A, ZFP36L1, NDRG1, LPP, SUPT3H, AHNAK2, PARP14, EHBP1, ACTG1, IL1RAPL1, ESYT2, ERO1A, TRIM56, JMJD1C, PCDH1, NFAT5, PATJ, RPS3, ANKRD26, NAP1L1, EREG, MYOF, RPL26,
NAMPT, B2M, MXI1, RBPJ, OFD1, RPL35, BNIP3L, HLA-C, CADM2, STAT1, DDIT4, ERC1, AMPD3, ADM, ARFGEF3, RERE, RPS27A, RPL37, SEMA4B, RPL28, PMP22, ZMYND8, MAP2K1, ACAD11, PRKCE

Decreased expression (100):
- TMSB10 (thymosin beta 10)
- HSPA5 (heat shock protein family A (Hsp70) member 5)
- POTEF (POTE ankyrin domain family member F)
- PTMA (prothymosin alpha)
- CENPF (centromere protein F)
- HSP90B1 (heat shock protein 90 beta family member 1)
- FTL (ferritin light chain)
- TXNRD1 (thioredoxin reductase 1)
- VCL (vinculin)
- RPS23 (ribosomal protein S23)
- USP34 (ubiquitin specific peptidase 34)
- RPLP1 (ribosomal protein lateral stalk subunit P1)
- CLTC (clathrin heavy chain)
- RPL31 (ribosomal protein L31)
- NPM1 (nucleophosmin 1)
- DIAPH3 (diaphanous related formin 3)
- SMURF2 (SMAD specific E3 ubiquitin protein ligase 2)
- RCOR1 (REST corepressor 1)
- MKI67 (marker of proliferation Ki-67)
- SLC20A1 (solute carrier family 20 member 1)
- ZNF217 (zinc finger protein 217)
- LRPPRC (leucine rich pentatricopeptide repeat containing)
- HNRNPU (heterogeneous nuclear ribonucleoprotein U)
- HNRNPA2B1 (heterogeneous nuclear ribonucleoprotein A2/B1)
- PKM (pyruvate kinase M1/2)
- EGR1 (early growth response 1)
- INTS6 (integrator complex subunit 6)
- PRKDC (protein kinase, DNA-activated, catalytic subunit)
- PLK2 (polo like kinase 2)
- ZSWIM6 (zinc finger SWIM-type containing 6)
- NCEH1 (neutral cholesterol ester hydrolase 1)
- MAP4 (microtubule associated protein 4)
- HPCAL1 (hippocalcin like 1)
- IGF2BP3 (insulin like growth factor 2 mRNA binding protein 3)
- KTN1 (kinectin 1)
- SEMA3C (semaphorin 3C)
- SMG1 (SMG1 nonsense mediated mRNA decay associated PI3K related kinase)
- CNOT1 (CCR4-NOT transcription complex subunit 1)
- ECT2 (epithelial cell transforming 2)
- PCBP2 (poly(rC) binding protein 2)
- RBM39 (RNA binding motif protein 39)
- ENO2 (enolase 2)
- YWHAZ (tyrosine 3-monooxygenase/tryptophan 5-monooxygenase activation protein zeta)
- ZFAND3 (zinc finger AN1-type containing 3)
- EIF4G1 (eukaryotic translation initiation factor 4 gamma 1)
- EIF1 (eukaryotic translation initiation factor 1)
- SMARCC1 (SWI/SNF related BAF chromatin remodeling complex subunit C1)
- ATRX (ATRX chromatin remodeler)
- GOLGA4 (golgin A4)
- KPNA4 (karyopherin subunit alpha 4)
- RPS24 (ribosomal protein S24)
- RRM2 (ribonucleotide reductase regulatory subunit M2)
- ANLN (anillin, actin binding protein)
- HSP90AA1 (heat shock protein 90 alpha family class A member 1)
- RPL32 (ribosomal protein L32)
- MIS18BP1 (MIS18 binding protein 1)
- VIM (vimentin)
- USP9X (ubiquitin specific peptidase 9 X-linked)
- HNRNPH1 (heterogeneous nuclear ribonucleoprotein H1)
- TOP1 (DNA topoisomerase I)
- PDIA6 (protein disulfide isomerase family A member 6)
- CALM2 (calmodulin 2)
- ASPM (assembly factor for spindle microtubules)
- RPS2 (ribosomal protein S2)
- RPL7 (ribosomal protein L7)
- SMC4 (structural maintenance of chromosomes 4)
- ADGRG6 (adhesion G protein-coupled receptor G6)
- CCT6A (chaperonin containing TCP1 subunit 6A)
- TRA2A (transformer 2 alpha homolog)
- SPAG9 (sperm associated antigen 9)
- EZR (ezrin)
- MEMO1 (mediator of cell motility 1)
- TPX2 (TPX2 microtubule nucleation factor)
- RPS5 (ribosomal protein S5)
- AP2B1 (adaptor related protein complex 2 subunit beta 1)
- BRWD1 (bromodomain and WD repeat domain containing 1)
- HSPD1 (heat shock protein family D (Hsp60) member 1)
- SLC20A2 (solute carrier family 20 member 2)
- VDAC1 (voltage dependent anion channel 1)
- EEF2 (eukaryotic translation elongation factor 2)
- EEF1G (eukaryotic translation elongation factor 1 gamma)
- POU2F1 (POU class 2 homeobox 1)
- MYH9 (myosin heavy chain 9)
- SCD (stearoyl-CoA desaturase)
- RPS17 (ribosomal protein S17)
- ARHGAP29 (Rho GTPase activating protein 29)
- HDLBP (high density lipoprotein binding protein)
- MYO10 (myosin X)
- RAPGEF6 (Rap guanine nucleotide exchange factor 6)
- CLIP2 (CAP-Gly domain containing linker protein 2)
- ANKRD17 (ankyrin repeat domain 17)
- KMT2C (lysine methyltransferase 2C)
- LUC7L3 (LUC7 like 3 pre-mRNA splicing factor)
- NONO (non-POU domain containing octamer binding)
- HNRNPC (heterogeneous nuclear ribonucleoprotein C)
- TOP2A (DNA topoisomerase II alpha)
- SFPQ (splicing factor proline and glutamine rich)
- GAN (gigaxonin)
- GAPDH (glyceraldehyde-3-phosphate dehydrogenase)
- HSP90AB1 (heat shock protein 90 alpha family class B member 1)

Gene list: Furosemide_MIA PaCa-2
Furosemide perturbation in MIA PaCa-2 cell line (Tahoe Therapeutics)
